Organism: Homo sapiens
Source: Harmonizome dataset Tahoe Therapeutics Tahoe 100M Perturbation Atlas
Set type: drug perturbation
Association: gene-drug perturbation associations by differential expression of gene following drug perturbation
Measurement: gene expression by RNA-seq

Increased expression (100):
- PM20D1 (peptidase M20 domain containing 1)
- FGB (fibrinogen beta chain)
- PDE4D (phosphodiesterase 4D)
- TOP2A (DNA topoisomerase II alpha)
- TPM3 (tropomyosin 3)
- RPS12 (ribosomal protein S12)
- FGG (fibrinogen gamma chain)
- FGA (fibrinogen alpha chain)
- HNRNPA2B1 (heterogeneous nuclear ribonucleoprotein A2/B1)
- PTMA (prothymosin alpha)
- BASP1 (brain abundant membrane attached signal protein 1)
- CALR (calreticulin)
- VIM (vimentin)
- PABPC1 (poly(A) binding protein cytoplasmic 1)
- HNRNPA1 (heterogeneous nuclear ribonucleoprotein A1)
- TPT1 (tumor protein, translationally-controlled 1)
- HSP90AB1 (heat shock protein 90 alpha family class B member 1)
- SYNE2 (spectrin repeat containing nuclear envelope protein 2)
- NAP1L1 (nucleosome assembly protein 1 like 1)
- RPS8 (ribosomal protein S8)
- EEF2 (eukaryotic translation elongation factor 2)
- EIF1 (eukaryotic translation initiation factor 1)
- LPP (LIM domain containing preferred translocation partner in lipoma)
- HNRNPU (heterogeneous nuclear ribonucleoprotein U)
- RPS29 (ribosomal protein S29)
- ZNF292 (zinc finger protein 292)
- AP2B1 (adaptor related protein complex 2 subunit beta 1)
- APLP2 (amyloid beta precursor like protein 2)
- RPL19 (ribosomal protein L19)
- KIAA0319 (KIAA0319)
- RPL37A (ribosomal protein L37a)
- KMT2E (lysine methyltransferase 2E (inactive))
- ENO1 (enolase 1)
- AHNAK (AHNAK nucleoprotein)
- HDGF (heparin binding growth factor)
- RPL7 (ribosomal protein L7)
- CANX (calnexin)
- LMNA (lamin A/C)
- HSP90B1 (heat shock protein 90 beta family member 1)
- EEF1A1 (eukaryotic translation elongation factor 1 alpha 1)
- NTM (neurotrimin)
- RPS21 (ribosomal protein S21)
- RPS3 (ribosomal protein S3)
- KTN1 (kinectin 1)
- PCBP2 (poly(rC) binding protein 2)
- SCD (stearoyl-CoA desaturase)
- RPL23 (ribosomal protein L23)
- MYH9 (myosin heavy chain 9)
- SERINC1 (serine incorporator 1)
- LGR4 (leucine rich repeat containing G protein-coupled receptor 4)
- RPS2 (ribosomal protein S2)
- B2M (beta-2-microglobulin)
- RPS27A (ribosomal protein S27a)
- WWOX (WW domain containing oxidoreductase)
- HIF1A (hypoxia inducible factor 1 subunit alpha)
- RPL5 (ribosomal protein L5)
- EEF1G (eukaryotic translation elongation factor 1 gamma)
- MLLT10 (MLLT10 histone lysine methyltransferase DOT1L cofactor)
- MYL6 (myosin light chain 6)
- ASPH (aspartate beta-hydroxylase)
- PABPN1 (poly(A) binding protein nuclear 1)
- GANAB (glucosidase II alpha subunit)
- EDIL3 (EGF like and discoidin domains 3)
- MACF1 (microtubule actin crosslinking factor 1)
- HNRNPH1 (heterogeneous nuclear ribonucleoprotein H1)
- RPL12 (ribosomal protein L12)
- PRR16 (proline rich 16)
- CBX5 (chromobox 5)
- S100A9 (S100 calcium binding protein A9)
- NPTN (neuroplastin)
- SF3B2 (splicing factor 3b subunit 2)
- YBX1 (Y-box binding protein 1)
- MAP3K2 (mitogen-activated protein kinase kinase kinase 2)
- SPTBN1 (spectrin beta, non-erythrocytic 1)
- RPS27 (ribosomal protein S27)
- ENAH (ENAH actin regulator)
- SERF2 (small EDRK-rich factor 2)
- IQGAP1 (IQ motif containing GTPase activating protein 1)
- ELF2 (E74 like ETS transcription factor 2)
- LDHB (lactate dehydrogenase B)
- HNRNPH3 (heterogeneous nuclear ribonucleoprotein H3)
- BMP5 (bone morphogenetic protein 5)
- ARL6IP1 (ARL6 interacting reticulophagy regulator 1)
- CFAP73 (cilia and flagella associated protein 73)
- SYNCRIP (synaptotagmin binding cytoplasmic RNA interacting protein)
- RPL13A (ribosomal protein L13a)
- SFTPA2 (surfactant protein A2)
- FXR1 (FMR1 autosomal homolog 1)
- MTHFD2 (methylenetetrahydrofolate dehydrogenase (NADP+ dependent) 2, methenyltetrahydrofolate cyclohydrolase)
- ERO1A (endoplasmic reticulum oxidoreductase 1 alpha)
- DEK (DEK proto-oncogene)
- ANXA1 (annexin A1)
- EPB41L2 (erythrocyte membrane protein band 4.1 like 2)
- NNMT (nicotinamide N-methyltransferase)
- RPS10 (ribosomal protein S10)
- SARNP (SAP domain containing ribonucleoprotein)
- NFIA (nuclear factor I A)
- GALNT2 (polypeptide N-acetylgalactosaminyltransferase 2)
- EIF4B (eukaryotic translation initiation factor 4B)
- RPS17 (ribosomal protein S17)

Decreased expression (100):
GRAMD1B, MT2A, ROBO2, DOCK4, PITPNC1, TMSB10, THSD4, MCL1, TM4SF1, CXCL8, GAPDH, IGF2, EGR1, TXNRD1, STC1, PDLIM5, IER3, SRGAP1, NAV3, ARIH1, AKAP12, UBASH3B, SLC38A2, RICTOR, HDAC9,
HSP90AA1, ERRFI1, HNRNPC, FAM107B, ITGA2, NRG1, ABL2, ELL2, LOC102724023, NEDD4L, TBC1D8, AGO2, USP34, DENND4A, OSMR, FMNL2, RAB7A, SVIL, GBE1, GLIS3, PHLDA1, MAML3, ASH1L, NABP1, RPTOR,
MTHFD1L, SPRED2, PTK2, MKLN1, SIPA1L1, TOP1, NHSL1, KYNU, SLC4A7, VPS13B, VMP1, SMURF2, DOCK5, BMP6, SHANK2, MARCHF4, POTEF, SLC38A1, RASAL2, ACTN1, MTHFD2L, PPP1R10, HSPA5, DDX5, CDCP1,
POLR2A, MAPK8, GLS2, ZSWIM6, NR4A2, WDR43, PHLDB2, NPC1, FLNB, SERPINE2, TMEM131, XRCC5, RBM39, RPL4, RUNX1, BRD2, DDAH1, KCNQ5, EXT1, AK1, BICD1, NFAT5, TFPI, INHBA, COPA

Gene list: Trametinib (DMSO_NCI-H2030
Trametinib (DMSO perturbation in NCI-H2030 cell line (Tahoe Therapeutics)
